Organism: Homo sapiens
Source: Harmonizome dataset LINCS L1000 CMAP CRISPR Knockout Consensus Signatures
Set type: gene perturbation
Association: gene-gene associations by differential expression of gene A following perturbation of gene B
Measurement: gene expression by L1000 assay

Increased expression (250):
SSBP2, XIC, FCGBP, AUTS2, CASP10, PUF60, COG7, COL9A3, S100P, GPM6B, PODXL, GNAS, NPIPB3, AQP3, ID4, FABP7, TUBB2B, PNMA2, CSRP2, MSLN, CYP4B1, PBX3, FOLR1, KCNJ16, ITM2C,
GPM6A, PCOLCE2, MPPED2, CHD7, LCN2, GAP43, PI3, NRCAM, MATN2, PLBD1, FAM107A, ZIC1, PLLP, PCDH9, BMP7, PADI2, FTO, ADAT1, ADGRL2, MS4A3, COL9A2, PNMA8A, UCHL1, ATP1A2, RUBCNL,
TENT5A, LAPTM5, CDH2, GLDC, AOC1, FGFR3, SCN3A, HEY1, CPE, DHFR, OLFML2A, SORL1, ABCG2, RCBTB2, RET, TRMT2B, FBP1, FAR2, PLEKHB1, IRAK1, INAVA, DACH1, ITM2A, TFAP2C, NID1,
CEACAM5, CX3CL1, SOX17, RGS5, FMO2, PELI2, NIBAN1, ASCL1, LYPD1, MUC16, PRKCA, CX3CR1, OLFM4, QPRT, CYC1, HGF, DOK5, TARBP1, PDZK1IP1, FAM171A1, NPTX2, LGALS1, GRIA2, SOX11, HLA-DQA1,
BCAT2, KIF5C, DZIP1, DDX11, TOX, DPYSL2, AGT, RPS6KA2, SALL1, NOVA1, EMP2, SYNGR3, HSP90B1, FRY, FGG, RFC5, ERBB4, ANKRD11, NDRG1, BBOX1, H1-10, KRT13, SYNM, RNASET2, GREB1,
CD302, ALB, OXA1L, PTN, ALDH5A1, DHRS2, RNASE3, RNF125, USP7, MB, KCTD12, SCGB2A1, RNASE6, SLC27A6, SCRIB, GOLGA8H, UGT2B28, DUOX2, SYBU, SERPINB2, MAGI2, PRUNE2, MAP1B, TMOD1, AGTPBP1,
IRX5, CLDN10, HIP1, NES, KAZN, LTA4H, PCSK1N, HOMER1, SPARC, NEBL, BMP2, RRAGA, DNTT, FXYD6, SPRY2, MAP3K1, DIAPH2, TRIM36, YTHDF1, PDZD2, HYOU1, CCND2, LAPTM4B, ACTG2, EFNB2,
GPC3, KLHDC8A, DMD, MGAM, SNCA, DNMT3A, TMEM131L, SCNN1B, FLI1, EEF1A2, APOA2, SERPINA5, PLK1, AKR1B10, LGALS13, ALDOB, SEMA6A, EPRS1, ARFGEF1, OXTR, LILRA2, GPX3, SNX7, IGLL1, VPREB1,
STON1, DNAJC7, ABAT, NRN1, ALOX5AP, MAL, CCDC88A, CKAP4, PRPF6, SV2A, DLST, LDLRAD4, TMEM255A, VCL, PTPRZ1, ISOC2, FBLN5, PHLDA1, BHLHE41, CLTB, NCAM1, GPR183, RRAGD, HAL, QKI,
CRABP2, IGSF1, LOC283683, PAN2, BEX4, GRAMD1C, TADA2A, TPM4, POLR3E, HNRNPA3, KLK5, CDA, CFDP1, S100A12, FKBP5, PEBP1, LZTS3, CRYAB, WASHC4, SHB, ANK2, CEP43, PTP4A3, SLPI, ESRRG

Decreased expression (250):
CXCL13, CXCL9, CCL19, RPS4Y1, CXCL10, WDR7, CDCA4, CDC20, LXN, DNAJA3, ALDH1A1, CEL, ENPP2, EIF1AY, COMP, VCAM1, INHBA, CD52, CXCL11, CCL8, PTGS2, PHACTR2, HNMT, S100A2, DUSP5,
NUPR1, SERPINB9, PLA2G7, SPOCK1, HS2ST1, TXNIP, RAPSN, CILP, ASPH, BANK1, TGIF1, FBLN1, ADAMDEC1, SERPING1, PLOD2, CITED2, ZDHHC6, TXNDC9, OSBPL10, CCL2, TMEM165, TRIM22, PLIN1, FABP4, LYZ,
TNC, ACSL5, APOD, CKS2, CHIC2, PLAAT4, C1S, IDO1, SNAI2, PTGIS, CCL18, PLAU, TOB1, CD36, FADS3, GZMK, NBL1, SERPINF1, NNMT, TGM2, MOB4, GULP1, RARRES2, HSD11B1, DRAM1,
IL1R1, FUCA1, GBP2, BAG2, TSPAN4, VPREB3, CNN3, PDCD10, ADIRF, EZR, MET, CTSZ, CHN2, IL7R, SFRP4, VEGFC, CCL13, TFEC, TMEM106B, COL15A1, SDC4, GBP1, TPD52L1, EPS8, RND3,
SERPINE2, FKBP14, HOXC6, TOX3, LUM, SAT1, PRKACB, GZMB, DKK1, TSC22D1, HCP5, MS4A1, SLC39A14, TM4SF4, JUNB, APOL1, SOCS1, GZMA, KRT7, KDM5D, STOM, SV2B, BICC1, TBC1D9, SLC20A1,
CALD1, COL5A2, IRAG2, GTF2B, CXCL14, TFF3, MMP14, CCN3, ETNK1, TXNL1, HMGCS1, DYNLT1, DUSP2, TAP1, H2AC25, SLC16A1, TWF1, GPR137B, GREM1, NVL, CCL5, CD40, BCL10, H2BC12, SFTPA2,
EAF2, TMEM126B, NPR3, CCNG2, CD2, PLSCR4, PSMB9, LIMA1, DLG1, RCHY1, PPP3CA, INHBB, TMEM14B, TCEAL9, GALNT1, KRT17, MITF, DMBT1, KCNN4, GSAP, MAP7, CSRP3, ACSL4, DAB2, RDH11,
MMP12, ITK, LPAR1, IL2RB, PERP, HSD17B2, AMIGO2, GNG12, AKR1C3, SAR1B, CD8A, APOL6, BCAR3, HLA-F, ECI2, SFTPB, DSP, CST6, KDELR3, TFPI, WIF1, PLA2G2D, MIR22HG, MGAT2, TGFB3,
PDE1A, PDLIM4, CSF2RB, PDGFC, TMEM14A, FTH1, ADAM12, LTF, PROS1, COL11A1, SLAMF8, DCK, RETSAT, HLA-C, HDDC2, WTAP, CEP170, NAV3, LYRM4, JAG1, COL10A1, TPSAB1, FSTL1, CMAHP, CDK7,
P3H1, CXCL8, EGR3, PTS, CD55, RECQL, LRP8, LOXL1, FSTL3, CYP11A1, BCL2A1, MBD2, C1QA, CDK14, PAX5, SLC1A1, GSTO1, TSPAN13, CD19, SLC38A1, YIF1A, SRGN, LIMS1, ZMPSTE24, IFI35

Set: OFD1
oral-facial-digital syndrome 1. This gene is located on the X chromosome and encodes a centrosomal protein. A knockout mouse model has been used to study the effect of mutations in this gene. The mouse gene is also located on the X chromosome, however, unlike the human gene it is not subject to X inactivation. Mutations in this gene are associated with oral-facial-digital syndrome type I and Simpson-Golabi-Behmel syndrome type 2. Many pseudogenes have been identified; a single pseudogene is found on chromosome 5 while as many as fifteen have been found on the Y chromosome. Alternatively spliced transcripts have been described for this gene but the biological validity of these transcripts has not been determined. [provided by RefSeq, Jul 2008] (NCBI Entrez Gene Database, 8481)
Link: https://ncbi.nlm.nih.gov/gene/8481
